COL27A1
Homo sapiens, CM4AI KOLF21J CRISPRi Gene Perturbation Atlas, Harmonizome

Up-regulated genes (263):
ABCA12, ABHD15, ABHD17C, ADAM7, ADCY4, ADGRA1, AGTR1, AKR7A3, ALOX5AP, ALPK3, ANKRD31, APOBEC3H, AQP11, AQP3, AQP4, ARMC12, ARMH2, ATG13, ATP13A1, ATP1A1, ATP8B4, BAAT, BAHCC1, BBOF1, BTN1A1,
C11orf86, C2CD4B, C2orf80, C3orf22, C7orf57, CAPNS1, CASQ2, CATSPERD, CATSPERZ, CCDC110, CCDC198, CCDC42, CCDC83, CCL25, CCL27, CCNA1, CCR6, CD177, CD36, CD38, CD79A, CDH5, CER1, CETP, CFAP47,
CFH, CHL1, CHRNE, CIMAP1D, CIMAP2, CIMIP7, CLASP1, CLCN6, CLTRN, COX18, COX5B, CPA4, CPED1, CPN2, CRYBB2, CSMD3, CTXND1, CXCL14, CXCL16, DAND5, DAPP1, DCAF5, DLST, DLX6, DNAAF1,
DNER, DNM1, DOK2, DRGX, DTNA, DUSP15, EMILIN1, EP300, ERFL, ERICH6, ETV2, EXTL1, F7, FADS6, FAM117B, FBXL20, FCGR2B, FGF6, FRMD7, FZD8, GALT, GAPVD1, GATAD1, GOLGA6C, GPR107,
GPR151, GPR35, GPR61, GPRASP3, GRAP2, GRAPL, GRHL3, GRIN1, GUCY1A1, H2AC1, HAL, HAUS5, HK3, HRH4, HSPB7, HTRA2, HUS1B, IGFN1, IGSF6, IL17D, IL18BP, IRF5, KCNK10, KCNU1, KIAA1755,
KIF18A, KLF5, KLK7, KRT4, LIAT1, LMNTD2, LOC122539214, LOC124904542, LOC128125816, LRP2, LRRC10B, LRRC73, LRRIQ4, LRRTM2, LTB, LTB4R, LTF, MAPK12, MAPKAPK3, MED15, MEIG1, MME, MMEL1, MPZL2, MRC1,
MTHFR, MUC16, NCBP2, NLRC3, NPIPB8, NPNT, NR1D2, NTNG2, OAS3, OCM, OOSP3, OR10A2, OR10AG1, OR2B6, OR2F1, OR52E5, ORM1, P2RY8, PADI6, PAGE2B, PARL, PBOV1, PCDHA8, PCDHGA1, PIH1D2,
PLAAT2, PNMA6F, PRR15L, PTGDR, QNG1, RACK1, RAD9A, RAMP3, REST, RHCG, RHOJ, RNF227, RPS9, RUNDC3B, S100B, SCN5A, SERF1B, SERPINB8, SERPINE1, SEZ6L, SFTPB, SH2D6, SH3BP4, SHBG, SHISA3,
SIGIRR, SIM1, SLC18B1, SLC22A10, SLC2A2, SLC46A3, SLC51B, SLC6A1, SLC6A3, SMIM17, SMIM31, SP6, SPATA22, SPINT4, ST6GALNAC1, STEAP4, STN1, STX12, STX4, SVOP, SWI5, SWSAP1, SZT2, TAC3, TBXA2R,
TCEAL2, TDRD7, TEX29, TEX48, TFEC, THEM5, TIE1, TMEM139, TMEM150B, TMEM200C, TMEM225B, TMEM53, TMEM60, TMIGD2, TNFRSF14, TOX3, TPSB2, TRAF3IP3, TREH, TREX2, TRPC5OS, TRPV3, TSNAXIP1, TSSK6, TTC9B,
TTLL11, UCP3, UXT, VMP1, VN1R1, VWF, WEE2, XCR1, XPNPEP2, ZGLP1, ZNF226, ZNF747, ZPR1
